Organism: Homo sapiens
Source: Enrichr library LINCS L1000 Chem Pert
Set type: genes differentially expressed after treatment with a drug or compound
Resource: https://clue.io/

Up-regulated or higher (103):
RBPMS, H2BC4, BCL7C, IFT122, STUM, EDA2R, PPIL2, PHKA1, HLA-DRA, ACAA2, C1QA, HOXC5, CCDC30, NSDHL, CPSF4, CAPN10, TXNRD1, TCTN1, ARSD, OSBPL7, KCNK7, IL21R, PRNP, JAK3, INKA2,
NPDC1, CUL4B, NR4A3, TANC2, IL22RA1, USP15, MAB21L1, DNMT1, NCR1, ABCB6, IDUA, ORC1, ENPP1, KAZN, TGFBR2, KLHL9, PPP1R7, CPD, NPEPL1, NEMP1, HSPA13, ACTL7A, JPT2, INTS9, KCNJ5,
CDC14B, GNRHR, PCBD1, TMEM132A, TALDO1, PRPF18, HNRNPH2, C1QB, AMDHD2, C2CD5, MYCBP2, PNP, RPL18, PKLR, APMAP, CRBN, IL12A, KCNK5, CACNG4, CEP76, CEP104, OR10J1, CCND2, RREB1, DAPK1,
HUS1, GMFB, ZWINT, YME1L1, ITSN1, SGF29, DPF2, NABP1, KRT5, INF2, CXCR4, INO80B, ABCE1, EI24, ITCH, REEP4, FERMT2, AOX1, TBC1D1, KIR3DL1, ADCY9, PPP1R14B, OGT, TCF12, POLR2I,
TRPM3, TGFB3, PSG3

Down-regulated or lower (48):
API5, ASMT, DYNLL1, CIB2, DAXX, PPP1R17, ADAMTS2, GATA3, HCN2, AKAP9, ACTB, BHMT2, AP3S2, ARHGAP35, DHRS2, CASP10, ZNF83, ZNF862, IGFBP3, POU5F1P4, RHO, LMAN1, ARFRP1, PRKACA, GOLGB1,
EHMT1, BMP2K, ABHD5, PIK3R3, DNAAF2, ARL2BP, CNMD, GLUD2, AURKA, ZNF821, HHEX, PSMB1, CBLB, DPYD, CCL5, RASGRF1, ABCC3, EHD1, DKK3, IPO13, BABAM2, CHRNA6, MNAT1

Gene set: CPC004 HCC515 24H-liothyronine-10.0
